CPC004 HA1E 24H-amg 9810-10.0
Homo sapiens, Enrichr library LINCS L1000 Chem Pert

Set type: genes differentially expressed after treatment with a drug or compound
Resource: https://clue.io/

Up-regulated or higher (67):
- AASS (aminoadipate-semialdehyde synthase)
- ABCA4 (ATP binding cassette subfamily A member 4)
- ACSF2 (acyl-CoA synthetase family member 2)
- ACTG1 (actin gamma 1)
- ACTL7A (actin like 7A)
- ADCK2 (aarF domain containing kinase 2)
- ADH5 (alcohol dehydrogenase 5 (class III), chi polypeptide)
- ADSL (adenylosuccinate lyase)
- AFF1 (ALF transcription elongation factor 1)
- APEH (acylaminoacyl-peptide hydrolase)
- ARHGAP25 (Rho GTPase activating protein 25)
- ARHGEF3 (Rho guanine nucleotide exchange factor 3)
- C6orf62 (chromosome 6 open reading frame 62)
- CACNA1I (calcium voltage-gated channel subunit alpha1 I)
- CAPG (capping actin protein, gelsolin like)
- CDC42EP1 (CDC42 effector protein 1)
- CENPS (centromere protein S)
- CEP76 (centrosomal protein 76)
- CETN1 (centrin 1)
- CLEC11A (C-type lectin domain containing 11A)
- COCH (cochlin)
- COLGALT2 (collagen beta(1-O)galactosyltransferase 2)
- COPZ1 (coat protein complex I subunit zeta 1)
- COPZ2 (coat protein complex I subunit zeta 2)
- DCAF11 (DDB1 and CUL4 associated factor 11)
- DENR (density regulated re-initiation and release factor)
- DHX9 (DExH-box helicase 9)
- DPF2 (double PHD fingers 2)
- DTWD1 (DTW motif tRNA-uridine aminocarboxypropyltransferase 1)
- ENDOU (endonuclease, poly(U) specific)
- EPS8 (EGFR pathway substrate 8, signaling adaptor)
- FAM135A (family with sequence similarity 135 member A)
- FLJ42627 (uncharacterized LOC645644)
- FTSJ1 (FtsJ RNA 2'-O-methyltransferase 1)
- GADD45B (growth arrest and DNA damage inducible beta)
- GHR (growth hormone receptor)
- GNRHR (gonadotropin releasing hormone receptor)
- GOLGA2 (golgin A2)
- GPD2 (glycerol-3-phosphate dehydrogenase 2)
- HDC (histidine decarboxylase)
- IFNGR1 (interferon gamma receptor 1)
- IFT122 (intraflagellar transport 122)
- IGSF9B (immunoglobulin superfamily member 9B)
- INTS9 (integrator complex subunit 9)
- ITGA2B (integrin subunit alpha 2b)
- ITGB3 (integrin subunit beta 3)
- KAT7 (lysine acetyltransferase 7)
- KHDRBS3 (KH RNA binding domain containing, signal transduction associated 3)
- KIR2DS5 (killer cell immunoglobulin like receptor, two Ig domains and short cytoplasmic tail 5)
- LAPTM4B (lysosomal protein transmembrane 4 beta)
- LRFN4 (leucine rich repeat and fibronectin type III domain containing 4)
- MLN (motilin)
- NPAS2 (neuronal PAS domain protein 2)
- PEX5 (peroxisomal biogenesis factor 5)
- PGGHG (protein-glucosylgalactosylhydroxylysine glucosidase)
- PHKA1 (phosphorylase kinase regulatory subunit alpha 1)
- PLCE1 (phospholipase C epsilon 1)
- PRY (PTPN13 like Y-linked)
- REEP4 (receptor accessory protein 4)
- RETREG2 (reticulophagy regulator family member 2)
- RPS6KB1 (ribosomal protein S6 kinase B1)
- SEMA3B (semaphorin 3B)
- STAMBP (STAM binding protein)
- TANK (TRAF family member associated NFKB activator)
- TCP11L1 (t-complex 11 like 1)
- XPNPEP2 (X-prolyl aminopeptidase 2)
- ZNF335 (zinc finger protein 335)

Down-regulated or lower (42):
GPX1, ACSL5, CSHL1, FXYD5, ADAP2, CHRDL1, PTPN1, ZKSCAN5, GPRC5B, AMZ2, GAS7, CYP2A7, NR2E3, PLXDC1, CDT1, CLEC7A, STMN1, ATP2B1, EIF5A, GFRA2, KLRC3, HFE, PVR, H3C11, ARL6IP1,
PLSCR2, GNB5, SPPL2B, UBE2J1, ADRB3, CEP135, DHRS2, AMDHD2, PLXNA1, BCLAF1, LPGAT1, SLC29A1, MYDGF, DYRK1B, COASY, CTNND1, BTF3
